Set: Tunicamycin mageck ranking positive selection, PMC6299087 (Table2)
Species: Homo sapiens
Database: Enrichr library Table Mining of CRISPR Studies
Study: PMC6299087
Set type: hits from tables of published CRISPR screens

Genes (9):
STUM, MFSD2A, ALDH4A1, HYKK, CHURC1, TBX5, UROS, APOBEC1, FBXO42
